Gene list: LJP005 HA1E 24H-PHA-665752-10
Species: Homo sapiens
Database: Enrichr library LINCS L1000 Chem Pert
Set type: genes differentially expressed after treatment with a drug or compound
Resource: https://clue.io/

Up-regulated or higher (112):
IGL, CXCL8, VEGFA, CXCL13, MT1E, ANPEP, NT5E, CD44, STAT1, STC1, RCAN2, FOLR1, SERPING1, LMO3, POPDC3, RBP4, RGS16, GAB2, IGLV2-23, CYP4B1, CD55, IGHM, GATA3, HES1, SDS,
HSD17B6, FZD5, CXADR, SELENBP1, ELANE, THBD, SFTPA2, CXCL9, ADH1C, HLA-DQB1, RGS5, IGKC, BMP2, MMP9, SPRY4, HSPA6, RALA, SERPINI1, DENND1B, S100A4, CHI3L1, IGHD, ASPN, AKR1C2, SELENOP,
SPARCL1, AIM2, SERPINF1, ADIRF, ADH1B, KYNU, IGLJ3, IFI27, LYN, TF, LAMP3, IGKV4-1, THEMIS2, CP, MCOLN1, RSAD2, MXI1, TRIM36, CTTN, S100A8, CXCL10, ARL4C, IDO1, CYB561, MT1HL1,
FMO3, GPNMB, MT1F, MT1M, MT1H, P2RX5, IFI44, IGKV1-5, SFTPC, PCDH17, IFI44L, F3, CEBPB, CA2, AKR1C1, LGALS3, NR4A2, WARS1, SQSTM1, NR4A3, CXCR4, MECOM, MX1, MT1X, TRBC1,
GPR37, C4BPA, CAMK2N1, HLA-E, IGLV3-19, RUNX3, CHAC1, TAP1, CTH, NQO1, HMOX1, PMAIP1

Down-regulated or lower (73):
- NR2F2 (nuclear receptor subfamily 2 group F member 2)
- PAICS (phosphoribosylaminoimidazole carboxylase and phosphoribosylaminoimidazolesuccinocarboxamide synthase)
- SERPINE2 (serpin family E member 2)
- NID2 (nidogen 2)
- ADD3 (adducin 3)
- STMN1 (stathmin 1)
- FBN1 (fibrillin 1)
- GTF2H5 (general transcription factor IIH subunit 5)
- IGFBP3 (insulin like growth factor binding protein 3)
- GLIPR1 (GLI pathogenesis related 1)
- CEACAM5 (CEA cell adhesion molecule 5)
- CBX1 (chromobox 1)
- TRAM2 (translocation associated membrane protein 2)
- KIF20A (kinesin family member 20A)
- TGM2 (transglutaminase 2)
- NOTCH2 (notch receptor 2)
- CETN2 (centrin 2)
- POLE2 (DNA polymerase epsilon 2, accessory subunit)
- IGFBP4 (insulin like growth factor binding protein 4)
- PLCB4 (phospholipase C beta 4)
- CDH2 (cadherin 2)
- CD24 (CD24 molecule)
- TPM1 (tropomyosin 1)
- VCAN (versican)
- MAGED1 (MAGE family member D1)
- RPL22 (ribosomal protein L22)
- LBR (lamin B receptor)
- CXCL12 (C-X-C motif chemokine ligand 12)
- PDCD4 (programmed cell death 4)
- COL5A1 (collagen type V alpha 1 chain)
- TCN1 (transcobalamin 1)
- DLGAP5 (DLG associated protein 5)
- HOXA5 (homeobox A5)
- SKIC8 (SKI8 subunit of superkiller complex)
- ALDH1A1 (aldehyde dehydrogenase 1 family member A1)
- COL1A1 (collagen type I alpha 1 chain)
- FSTL1 (follistatin like 1)
- PRKCA (protein kinase C alpha)
- MARCKS (myristoylated alanine rich protein kinase C substrate)
- CAPZA2 (capping actin protein of muscle Z-line subunit alpha 2)
- ALCAM (activated leukocyte cell adhesion molecule)
- HDDC2 (HD domain containing 2)
- SPARC (secreted protein acidic and cysteine rich)
- SEPTIN11 (septin 11)
- TFF1 (trefoil factor 1)
- CYP1B1 (cytochrome P450 family 1 subfamily B member 1)
- RHOA (ras homolog family member A)
- TLE4 (TLE family member 4, transcriptional corepressor)
- LAMC1 (laminin subunit gamma 1)
- COL5A2 (collagen type V alpha 2 chain)
- DKK1 (dickkopf Wnt signaling pathway inhibitor 1)
- EAPP (E2F associated phosphoprotein)
- PKP4 (plakophilin 4)
- MYCBP (MYC binding protein)
- ASCC3 (activating signal cointegrator 1 complex subunit 3)
- KRT10 (keratin 10)
- FZD7 (frizzled class receptor 7)
- SPOCK1 (SPARC (osteonectin), cwcv and kazal like domains proteoglycan 1)
- COL4A1 (collagen type IV alpha 1 chain)
- HOXA10 (homeobox A10)
- RBPMS (RNA binding protein, mRNA processing factor)
- LOXL1 (lysyl oxidase like 1)
- MATN2 (matrilin 2)
- ZNF185 (zinc finger protein 185 with LIM domain)
- PLAT (plasminogen activator, tissue type)
- PDLIM2 (PDZ and LIM domain 2)
- ATP1B1 (ATPase Na+/K+ transporting subunit beta 1)
- LAMB1 (laminin subunit beta 1)
- SFRP1 (secreted frizzled related protein 1)
- PDGFC (platelet derived growth factor C)
- AURKA (aurora kinase A)
- TSPAN4 (tetraspanin 4)
- QPRT (quinolinate phosphoribosyltransferase)
